Organism: Homo sapiens
Source: Enrichr library L1000 Kinase and GPCR Perturbations
Set type: genes differentially expressed after knockdown, knockout, mutation or overexpression of the named gene
Resource: https://clue.io/

Up-regulated or higher (300):
PGK2, PTGS2, MTMR7, LOC57399, CADM4, MROH9, RGS12, MAGEB3, THAP9, CACNA1G, TSKS, RFPL3S, ULBP1, HIP1R, PLA2R1, RAB40A, EPHA3, ACOXL, SNTB2, PDHX, STYK1, LPAL2, KNL1, USP49, MTCL2,
USP7, CTAGE1, PACC1, MLNR, TMEM50A, KLHL36, SORCS3, ASIC3, MSH4, FETUB, IRGQ, IL36R, GEMIN7, SOX18, WNT2B, GCNT4, RUSC2, SYNRG, KLHL35, LINC01711, TNIP2, CACNG5, RECQL5, ZNF674, NPDC1,
TIGD6, NOVA2, C1orf50, CEP250, ZBTB7A, HGC6.3, CFAP43, TAF1C, ZNF235, MRM1, PRDM9, IRS4, EVI5, OLIG2, RPL39, EVC, ZIC4, TTLL5, CAMSAP1, OSGIN2, GNAT2, CD22, SOX30, ZNF214, MMP24,
MYT1, GFM1, PKDREJ, PSMD4, LDHAL6B, ZNF550, ZNF222, ADCY10, LOC646934, MADD, TAS2R14, PRAMEF12, BPESC1, ZCWPW1, GRK4, RNF32, PVR, ZNF135, CDH20, IFNA1, CNTN6, LDHB, PAPOLB, ADAM18, TSBP1,
CHRNA6, IMPG1, LOC100130354, NAA60, CDH8, FBXO4, NSUN7, SPO11, ADGRV1, PLA2G2F, SYCP1, TAS2R9, HES2, DHX29, SPATA31F2P, RABAC1, OR2F2, SLC52A1, TCL6, SP3P, SMIM14, MYCBP, GLP2R, PLA2G2E, H2BC3,
ADAMTS8, DOT1L, HERC2P3, FBXW10B, ZNF225, GYPE, TLL1, PDE6C, PBOV1, ZZEF1, ZNF3, CEP104, SPTBN1, KCNJ13, RER1, MFAP3L, BMP8A, ID2B, LRTM1, RFPL1, GJA9, CCL25, FAM13B, HERC4, RAP1GAP,
GRM7, MATN1, COQ8A, TSGA10, H4C6, CCDC121, SDF2, SYCE1L, CFAP46, FAT1, ASIC2, TRMT44, PCDHGA1, GP6, CT62, TAS2R10, VIM, ZNF484, C22orf31, LOC1720, AOC2, WRNIP1, NDUFAF5, SPATA31C2, AKAP4,
KLRA1P, POFUT1, CHEK2, PDZD7, CIAO3, TRIM23, OR3A3, BEAN1, INPP5K, CABP2, SEMA3E, LAMB4, TMPRSS5, NPFF, LOC441204, MGC4859, ZFR2, VHL, C1orf159, NAV3, LRRTM4, KIAA0087, PRPS1L1, CDK13, TBX1,
RNF113A, PHLDB1, SLC25A4, LINC00837, POU1F1, THPO, PTPN1, PAX8, SEMA3D, ZNF80, S100A13, MPL, KCNJ3, ID2, RAD21L1, PSMD9, TACR1, CERNA1, IP6K2, SLC35B1, RPLP1, CDH9, ZNF613, ALAS1, FLJ20712,
OR3A2, CDK7, XCR1, GNAT3, COL19A1, ZNF234, LOC400084, SP4, RNF17, LOC100287590, NTNG1, OR7A17, IRGC, ZNF510, CHRNA2, PSME3IP1, DDX4, ZNF197, FAM90A1, CATR1, ELF5, FAM204A, GNGT1, HS3ST3B1, RNF8,
ADRA1A, YY1AP1, ABCA11P, LRP1B, HMGN5, LDB1, PKD1L1-AS1, MED27, NPVF, RPL7A, GPR107, MBL1P, FAM182B, RAVER2, TMEM8B, BRD8, MEAK7, SMG7-AS1, NPHP1, MTMR10, HTR7, SPACA1, FKBPL, DDX52, SLC25A31,
KDM4D, RPS15, EXOC6B, CAMSAP2, BLCAP, CEP135, PCDHB12, H2BC11, S100A5, PCDH11X, MYH15, BTG4, LOC100127886, C22orf46P, HTR1A, LINC01963, GARNL3, ART1, LRRN2, PCDHA2, LOC100134713, TEX12, RAD52, P2RX2, UBQLN3

Down-regulated or lower (300):
LOC100131298, METAP1, HLA-DOA, ST8SIA2, CCNB1, CNOT3, PPIA, PLEKHG3, BCKDHB, EXOSC4, RREB1, PAFAH1B2, MAP3K12, USP33, LOC647070, SLC19A1, TMSB10, TRD, RXFP3, RAB3D, ERN1, PRRG3, RUNX2, PIK3R4, NPAS3,
PSIP1, IMPG2, TBP, HTR3B, RPL10A, KDM3A, RAB3IL1, TRAP1, TRIM15, ANXA7, CRHR2, HS6ST1, CD6, COASY, MYCNOS, SRSF1, TAS2R4, TBX6, KALRN, CCKAR, UMPS, DFFA, B3GNT1, CAMKV, GNAT1,
RPA1, LLGL1, EEF1A1, ESPN, ARF6, ECH1, VAC14, DDX18, DSTNP2, EFR3B, RRP1B, RPS3A, SIGLEC6, NCBP1, NFATC4, SNX13, FEV, ADIPOR1, CD28, SDHB, CSRNP3, UBR5, PHAF1, CEP43, SLC5A7,
KCNC4, HYDIN, MCM3AP, GRIN1, SMC4, ATF7, TRIM48, ARHGDIG, TRPC7, CRYGA, PATZ1, TPSD1, TROAP, PDCD2, ARHGAP1, LOC100507164, NEUROD4, RPS13, MAS1, NPY2R, GGA3, CLCN5, GPR31, SLC11A2, LINC01565,
HEATR6, DCAF13, GAN, PGAM1, CCNA2, LGALS13, ADAM20, CIAO1, C11orf16, KIF2A, ZNF747, DUX1, ARMC7, MMP17, TRIM46, HDAC2, NECAB2, RHOA, PRDM8, CCNH, CRTC1, BPY2, ABO, PTDSS2, TTC22,
TSC2, BDH1, KCNJ4, PRKAR2A, MAP3K13, ATP5MC2, NOS1, TIMELESS, OSBPL7, RAB3A, CHERP, RAD17, AKAP5, LZTS1, AAAS, LOC730227, B3GALT1, RNGTT, IL4, MRPL19, TBX10, COPS8, USP19, SLCO5A1, EHMT2,
HEYL, DRD2, CDK5RAP2, SLC26A6, CALU, HRH2, FBXL18, BAIAP3, TRIP11, KRT19P2, CDK16, GPR50, DUX4L8, TAF1, PDE1B, BUB1, LINC00474, NUP205, KCNJ9, ADPRH, HGH1, TAF9, NACA, OR7C1, RPL36A,
GJB4, KCNA2, LOC100130331, GRIN2A, RPS4X, ATF1, POLR1E, ARHGAP26, MIS18A, AFF4, ATOH1, REG1CP, PLAC4, UBA3, PREX2, MED14, IL17A, SMARCD1, GTPBP1, CS, RACGAP1, KCNAB3, IARS2, MAP3K19, RHO,
GMPPB, CAPN10, SLC30A5, EMX1, KHDC4, IGHG1, RUVBL1, SCN2B, MAP3K10, PRUNE1, DCHS2, PDPR, FHL5, RPL27, IL2, MADCAM1, ABCD1, TMEM106C, RPL7, TAPT1, LOC100128640, HAND2, SNRK, BTNL2, SLC4A5,
ZKSCAN1, IL21, GON4L, TSPY1, NACA4P, KIAA0509, RPL15, RRP9, MAP2K7, PAICS, GABRR2, RPSA, LMX1B, S100A6, PKD2L1, GNPDA1, NEUROD6, NNT, HEATR1, KIR3DX1, IGHA1, CBX2, SCAND2P, VDAC3, MYEF2,
DTNB, WDR70, KIF20A, CHRNB4, SBF1, CPSF1, ARHGAP35, GIPR, PNPLA2, ARR3, KRT83, PLA2G3, GAPDH, HDAC6, URB1, GJA8, BRS3, NECAB3, AQR, OSGEPL1, OR52A1, CAMK2A, CNGB3, PPFIA2, GTPBP3,
MOB1A, BTF3, GIT2, TM9SF2, EIF3L, IBTK, NCAPD2, PRPF4, BET1L, PRPF18, BLVRA, DYRK1A, GOLGA6A, EDC3, GALE, SOX2, VPS26C, GJD2, SP1, INSIG1, HTR5A, CFAP70, PPARA, HMG20B, CABIN1

Gene list: VDR knockdown 96h A375
